Organism: Rattus norvegicus
Source: Enrichr library Aging Perturbations from GEO
Set type: genes differentially expressed between older and younger samples
Resource: http://www.ncbi.nlm.nih.gov/geo/

Up-regulated or higher (339):
Abhd17a, Aco2, Actb, Acyp2, Adgrb2, Adgrb3, Adra1d, Agt, Alcam, Aldoa, Anapc5, Anxa6, Ap2m1, Apbb1, Aplp1, Apoe, Aqp4, Arel1, Arhgef25, Astn1, Atp13a2, Atp1a3, Atp2b1, Atp5f1c, Atp5f1d,
Atp5f1e, Atp5mf, Atp6v1f, Atrnl1, B2m, B4galnt1, Bap1, Bcas1, Bex1, Brsk1, Bsg, Bsn, Grcc10, C1qa, C1qc, C1qtnf4, C3, C4a, Caly, Camk2b, Camkk1, Camkv, Camta2, Capns1, Cck,
Cd74, Cdc37, Cdc40, Cdo1, Cfh, Cfl1, Chchd10, Chga, Chi3l1, Chn1, Ckb, Clstn1, Clu, Cnih2, Coa3, Cope, Cops6, Cops8, Cops9, Coro2b, Cox5b, Cox6a1, Cox7b, Cpne6, Cpne7,
Csf1r, Csnk2b, Cst3, Ctsb, Ctsd, Ctsf, Cttnbp2, Ctxn1, Cul4a, Cx3cl1, Dbndd2, Dctn1, Ddit4, Ddn, Ddt, Ddx39b, Dgkz, Dhx9, Disp2, Dnm1, Dynll1, Edf1, Eid1, Eif3f, Elmod1,
Eno1, Erp29, Fau, Fcer1g, Fibcd1, Fis1, Fkbp8, Flot1, Fmnl1, Fn3krp, Ftl1, Fuca1, Fus, Gapdh, Gfap, Git1, Glul, Gnb2, Gng3, Golm2, Got1, Gpi, Gprin1, Gps1, Gpx1,
Gpx4, Grina, Gsta1, Gstm7, Guk1, HBA1, Hpca, Hpcal4, Hras, Hspa4, Hspbp1, Icam5, Ifi27, Iscu, Itpka, Jph3, Kcnab1, Kifc2, Limd2, Eef1a1l2, LOC100363838, LOC100912727, Ak5, Kifbp, Rpl37a-ps12,
Rbbp4, Rps2-ps42, Ly6e, Ly6h, Maged1, Map1a, Map1lc3a, Mapk8ip1, Mboat7, Mdh2, Micu3, Mien1, Mif, Mlf2, Mmd2, Mpped1, Mprip, Mrps18a, Mt2, Mt3, Myl12b, Napa, Naxe, Ncdn, Ncoa4,
Ndufa2, Ndufb10, Ndufb4, Ndufb9, Ndufs2, Ndufs5, Ndufs7, Ndufv1, Nell2, Neurod6, Nnat, Npc2, Npdc1, Nrgn, Nsg2, Nsmf, Ntpcr, Nts, Ntsr2, Nucb1, Ociad2, Oxr1, Pam16, Park7, Pcp4,
Pcsk1n, Pdap1, Pde2a, Pdia3, Pea15, Pgbd5, Phactr1, Phpt1, Phyhip, Pitpnm1, Pkm, Plppr2, Pou3f1, Ppfia3, Ppp1ca, Ppp1r9b, Ppp2r1a, Ppt1, Praf2, Prelid1, Prkar1b, Prkce, Prkcg, Prmt1, Prpf8,
Psap, Psmb7, Ptprn, Pygb, Rab11b, Rab3a, Rab4b, Rapgefl1, Rbfox3, Resp18, Retreg2, Bltp2, Prxl2a, Cracdl, Bbln, Rgs10, Rnasek, Rnaset2, Rnf10, Rpl10, Rpl10a, Rpl12, Rpl13a, Rpl18a, Rpl27,
Rpl28, Rpl29, Rpl31, Rpl35, Rpl38, Rpl41, Rpl6, Rplp0, Rps10, Rps11, Rps12, Rps14, Rps15, Rps17, Rps21, Rps27, Rps28, Rps29, Rps5, RT1-Ba, RT1-Bb, RT1-Da, RT1-Db1, Scg2, Scn1b,
Scn3b, Sec61b, Selenom, Selenow, Septin5, Serinc1, Sez6, Sez6l2, Sfxn5, Sh3bgrl3, Shank3, Sirt2, Slc17a7, Slc22a17, Slc6a17, Sparcl1, Sphkap, Spon1, Sptan1, Sptbn2, Srsf5, Stip1, Stmn4, Swi5, Syn1,
Syngr3, Syp, Tacc1, Taf10, Tagln3, Tceal5, Tecr, Thy1, Timm13, Tmem176a, Tmem176b, Tmem35a, Tmsb4x, Tomm7, Tpi1, Trappc2l, Trim2, Tsc2, Tspan13, Ttc7b, Tuba4a, Tubb4a, Uba52, Ubc, Ube2m,
Ube2q1, Ube2ql1, Ubl5, Uchl1, Uqcc2, Uqcr10, Uqcr11, Uqcrc1, Uqcrq, Vapb, Vps13b, Wasf1, Wfs1, Wipf3

Down-regulated or lower (261):
Acsl4, Akap11, Amd1, Apmap, Armcx2, Atp5f1a, Atp5f1b, Atp5mc3, Atp5mk, Atp5pd, Atp5pf, Atp6ap2, Atp6v0e2, Atp6v1b2, Atp6v1d, Atp6v1e1, Bad, Bcas2, Bhlhe22, Calm1, Calm2, Canx, Capn7, Cbx3, Ccp110,
Cct4, Cct6a, Cd164, Cd59b, Cep19, Cept1, Cert1, Cetn3, Chgb, Chmp5, Chmp7, Chst1, Cldn11, Cldn12, Cnbp, Commd3, Commd8, Cox6c, Cox7c, Cpe, Crym, Ctbp1, Ctnna1, Dgcr2, Dgkb,
Dld, Dstn, Dusp3, Dynlt3, Eid2, Eif3m, Eif5, Emc2, Eno2, Enpp2, Eps15, Evi2a, Fabp7, Fat1, Foxg1, Foxj3, Gap43, Ggnbp2, Ghitm, Glo1, Gnas, Golga7, Gpm6a, Gpm6b, Gpr37,
Gprasp1, Gprasp2, Gsn, Hmgn1, Hmgn3, Hnrnpm, Hp1bp3, Hprt1, Hspa5, Hspa8, Htr2c, Itfg1, Jkamp, Kras, Lamp5, Lats2, Lmbrd1, Peg3, Luzp2, LOC100912222, Ilrun, Cfap20dc, Casd1, Ndufs6, Lpar1,
Lrrc58, Lum, Magee1, Map2k1, Mcts1, Mdh1, Mfsd6, Arxes1, Mmd, Mobp, Mog, Morf4l1, Mphosph6, Mrpl33, Msantd4, Msmo1, mt-Nd1, Nalcn, Nap1l5, Ndfip1, Ndrg4, Ndufb3, Ndufc2, Ndufv2, Nedd8,
Nefm, Nme1, Nop10, Nptn, Nptx1, Nrsn1, Oat, Oxct1, Pcdh20, Pgam1, Pgap4, Pgm2l1, Pgrmc1, Pithd1, Plcb1, Plekhb1, Plp1, Pole4, Polr1d, Polr2g, Ppa1, Ppia, Ppp2cb, Ppp2r2b, Ppp3cb,
Prdx5, Prnp, Prss23, Psat1, Psma2, Psma4, Psma7, Psmc5, Ptn, Ptp4a1, Ptprn2, Rap1gap2, Rbbp7, Rbm3, Rcn2, Rpl8l1, C18h18orf32, C5h1orf216, Rgs4, Rgs7, Rheb, Rnf103, Rnf13, Rnf14, Rnf146,
Rpl18, Rpl32, Rpl5, Rps15a, Rps19, Rps23, Rps25, Rps3, Rps3a, Rps6, Rps8, Rps9, Rtca, Rtn1, Rtn3, Sar1a, Saraf, Sccpdh, Scoc, Scp2, Sdcbp, Sdhd, Sec11a, Sec11c, Selenof,
Selenop, Selenot, Serinc3, Skic8, Skp1, Slc20a1, Slc25a3, Slc25a4, Slc25a5, Slc38a2, Snap25, Snap91, Snrpc, Snx3, Spcs1, Sqle, Stard7, Stmn1, Stmn2, Stx12, Stx7, Suclg1, Sugt1, Sumo1, Synj1,
Sypl1, Tacc2, Tceal9, Tcp1, Tcp11l2, Thumpd1, Timm23, Timm8b, Tm9sf2, Tmcc2, Tmco1, Tmem178a, Tmem41b, Tmx1, Tmx2, Tmx4, Tpt1, Trim35, Tsnax, Tspan2, Tspan3, Tspan7, Ttr, Tuba1c, Uba3,
Uqcrb, Uqcrfs1, Uso1, Usp14, Vps50, Vsnl1, Ywhag, Ywhaq, Zfand6, Zfp330, ZH16

Set: Rat hippocampus CA3 18 months vs 28 months GSE21681 aging:355
Study: GSE21681
